Organism: Homo sapiens
Source: Harmonizome dataset NIBR DRUG-seq U2OS MoA Box Gene Expression Profiles
Set type: drug perturbation
Association: gene-drug perturbation associations by differential expression of gene following drug perturbation
Measurement: gene expression by RNA-seq

Increased expression (44):
TMSB10, EIF4EBP1, PGK1, MT2A, CA9, SERF2, ATF4, TIMP1, LARP6, S100A9, S100A10, TPI1, RPL31, MZT2A, FAM162A, C5orf46, LDHA, CD63, GAPDH, C1QL1, SLC3A2, FTL, ALDOC, SLC1A5, LOC112694756,
RPS24, S100A11, RPL19, TXNIP, FTH1, PHGDH, SH3BGRL3, DHRS3, RPS13, DDIT4, SERPING1, ERP29, RPL37, NDRG1, TSTD1, RACK1, WDR54, RPLP1, NQO1

Decreased expression (9):
- HSP90AB1 (heat shock protein 90 alpha family class B member 1)
- TIMM13 (translocase of inner mitochondrial membrane 13)
- NDUFAF8 (NADH:ubiquinone oxidoreductase complex assembly factor 8)
- CENPM (centromere protein M)
- MRPS34 (mitochondrial ribosomal protein S34)
- HYAL2 (hyaluronidase 2)
- VPS72 (vacuolar protein sorting 72 homolog)
- KRT75 (keratin 75)
- MIEN1 (migration and invasion enhancer 1)

Set: AA-99-HO76_10uM
Dose=10uM, (R)-6-(4-Chloro-3-cyclopropyl-1-methyl-1H-pyrazol-5-yl)-2-(3,5-dimethyl-1H-indazol-4-yl)-4-(4-methoxy-3,3-dimethylpiperidin-1-yl)-5,6,7,8-tetrahydropyrido[4,3-d]pyrimidine, C5a Receptor antagonist targeting C5AR1 (Novartis, 71244786)
Link: https://pubchem.ncbi.nlm.nih.gov/compound/71244786
